# Dapivirine

Organism: Homo sapiens
Source: Enrichr library LINCS L1000 Chem Pert Consensus Sigs
Set type: genes differentially expressed after treatment with a drug or compound
Resource: https://maayanlab.cloud/sigcom-lincs/#/Download

Up-regulated or higher (243):
ABCC3, ABCC4, ACTA1, ACTC1, AEBP1, AKR7A2, ALOX5, APOD, ARFGAP2, ARNT2, ASNS, ASPH, ATF4, ATP2A3, AXL, B4GALT3, BIK, BRD1, BTBD3, C1QA, C1QB, C1S, C2CD5, CA12, CASP10,
CCL19, CCNB2, CD38, CD3D, CD55, CDC20, CDC25B, CDCA4, CDK5RAP3, CENPF, CFD, CHAC1, CHMP4A, CHST2, CIZ1, CKM, CNPY3, COCH, COL16A1, COL5A1, COL6A3, COMP, COQ8A, CRISPLD2, CRKL,
CRTC3, CXCL9, DACT1, DAZAP1, DDX3Y, DES, DGCR8, DGKD, DKC1, DNAJA3, DNMT1, DOCK9, DUSP5, EIF1AY, EIF2AK1, EIF3B, ENO3, EPHA3, ERBB3, ESYT1, EXOC7, FARSA, FASN, FBLN1, FBN2,
FKBP4, FLT1, FOXF1, FOXM1, FZD5, G0S2, GABRE, GALNT7, GDF15, GOLGA8A, GSE1, GTF3C1, GTPBP1, GTSE1, HK2, HMBS, HMGB2, HNRNPA2B1, HNRNPH3, HNRNPM, HOXB7, ID1, IDO1, IGFBP5, IKBKE,
INHBB, IRS1, ITGB5, ITPR3, KDM5D, KIF14, KIF4A, KLHL41, KRT18, KYNU, LAP3, LCK, LEF1, LGALS3BP, LONP1, LRP8, LY6E, MAGEA3, MAZ, MBTPS1, MET, MGP, MICALL2, MLPH, MMP2,
MRPL12, MRPS16, MRPS2, MTCL1, MYL1, MZB1, NARF, NBL1, NELFCD, NID2, NME3, NME4, NR4A2, NRIP1, NRIP3, NSD2, NUP188, NUPR1, NUSAP1, NXN, OGFOD3, PAN2, PCOLCE, PDE4A, PDGFC,
PFAS, PFKM, PITX2, PKP4, PLAU, PLCB3, PLEK2, PMP22, POLR2I, POLR3E, POU2AF1, PPARG, PRC1, PRKDC, PRPF6, PRPF8, PRRC2B, PTGS2, PTP4A3, PWWP3A, RAB8A, REPIN1, RETREG2, RNH1, RNPEP,
RPS4Y1, RSAD1, RTN2, SCD, SCO2, SCUBE2, SEC16A, SEC24C, SEMA3C, SERPINE2, SERPING1, SF3B3, SH3BGRL, SLC20A1, SLC24A3, SLC25A6, SLC2A1, SLC37A4, SLC38A1, SLC39A4, SLC7A1, SLC7A5, SLTM, SMARCA4, SMG7,
SNRNP200, SOCS1, SPG11, SRPX, SSRP1, STC1, STC2, STEAP3, STUB1, SUPT16H, TACC3, TBC1D16, TBCD, TENT4A, TGFB1, TGFBI, TGM2, TIAM1, TIMM17B, TIMP1, TMEM131, TMEM131L, TMEM164, TNK2, TNNC2,
TPSAB1, TPSB2, TRAF3, TRMT5, TSPAN7, TTLL12, TTN, TXLNA, UBR4, USP21, USP7, VEGFA, WDR13, WDR6, WWC3, YBX3, ZBTB18, ZWINT

Down-regulated or lower (248):
GABRP, WDR47, EMP1, ADGRL2, YPEL5, COG5, MYL12B, HBB, IDS, THBS1, IL33R, KRT14, MSMO1, GTPBP8, FKBP5, ABCB1, ADAT1, GRB7, FRMD4B, AKIRIN1, NDRG2, PEG3, PLSCR4, TIGAR, SCGB1A1,
RCAN1, RHOB, DSP, SYT1, ALB, CLDND1, CDC42, PRKCQ, GDPD5, CFAP20, GLIPR1, OPTN, EMX2, TGFBR3, MEOX2, SCYL2, CLIC5, AMACR, BBOX1, LEPROT, KRT7, ASCL1, HSPA2, WASHC4, LYN,
KRT5, ANG, CLU, MUC16, KLK7, FGB, PNMA8A, AQP4, HIGD1A, DMAC2L, PPBP, TMEM14A, COMMD10, CD59, RNF167, ATG5, FERMT2, SERPINA1, GABARAPL2, CLIC4, AHR, ATF3, NME5, CXADR, GAB2,
DCUN1D4, KRCC1, MAFB, GCA, GOLGA7, HMOX1, NEDD9, SERPINA5, WFDC2, MME, GCH1, ETNPPL, AOX1, CD86, LRRFIP1, BPGM, MT1E, PLS3, CXCL6, SORBS2, DEFB1, KRT15, CRIP1, LSM1, FKBP1B,
RAB8B, BCL6, KRT6A, LSP1, SDC2, ACYP2, RAP1B, ADD3, HSPB1, PAH, FOXC1, IFI27, CSTA, TACC1, S100A2, TLR4, SCGB2A1, ARHGEF3, SELENOP, ORM1, CXCL3, EAF2, GPM6B, GABPB1, RPP40,
FAM171A1, SERPINB2, AQP1, CXCL1, CRABP1, LPIN1, DRC9, ADH1B, ABCA8, BDH2, PTGER4, TAGLN2, NRGN, SLC17A5, GNAI1, FZD3, TUBB2B, CLDN10, KLK5, PTX3, B4GALT4, CSTB, HPD, SYT11, GSTA4,
LACTB2, COMMD8, MEIS1, E2F2, ID4, KRT6B, STK17A, RELN, ADRB2, STK38L, SCNN1A, MBP, KRT23, STX12, LRRC49, OSBPL11, SAMHD1, HOPX, CYP1A1, GTF2B, ESR1, MAGT1, SLC34A2, ANXA1, TYRP1,
CGRRF1, LPAR6, FBXL12, S100A8, PI3, SLPI, FHL1, DHRS9, F2RL1, ERLIN2, LTF, KLF4, KLK8, SGCB, GATM, GASK1B, NAT1, KLF6, TXNDC9, PCSK1N, ACKR3, MERTK, SCGB2A2, TF, SAR1B,
CXCL5, ARHGAP29, SLC2A10, IRF6, TUBB2A, AQP9, CRYAB, GOLT1B, CALD1, DAAM1, PLA2G2A, PRKACB, DCPH1, DOK5, SCP2, RBP4, SCGB1D2, TMEM50B, SERPINA3, DNAJB9, TACSTD2, FAM107A, NEBL, CXCL2, ARPC3,
MT1F, IL17RB, PLPBP, RAB11FIP1, IFNGR1, GUCY1A1, TRPS1, SLC39A8, ZNF226, MRPL33, RHOC, SOSTDC1, S100A9, MAL, DAXX, AKT3, SEC24D, IFT52, CDKN1A, RPL39L, TNFSF10, HGD, LZTS3
